Organism: Homo sapiens
Source: Harmonizome dataset Carcinogenome Chemical Perturbation Carcinogenicity Signatures
Set type: small molecule perturbation
Association: gene-small molecule perturbation associations by differential expression of gene following small molecule perturbation
Measurement: gene expression by L1000 assay

Increased expression (16):
- SPAG4 (sperm associated antigen 4)
- CHEK1 (checkpoint kinase 1)
- SGCB (sarcoglycan beta)
- KDM5A (lysine demethylase 5A)
- IGFBP3 (insulin like growth factor binding protein 3)
- GSTZ1 (glutathione S-transferase zeta 1)
- WASF3 (WASP family member 3)
- SATB1 (SATB homeobox 1)
- ATRAID (all-trans retinoic acid induced differentiation factor)
- NXPE3 (neurexophilin and PC-esterase domain family member 3)
- NOSIP (nitric oxide synthase interacting protein)
- TIMM22 (translocase of inner mitochondrial membrane 22)
- PHF10 (PHD finger protein 10)
- SHCBP1 (SHC binding and spindle associated 1)
- PPT1 (palmitoyl-protein thioesterase 1)
- CREG1 (cellular repressor of E1A stimulated genes 1)

Decreased expression (17):
HSPA8 UFM1 MRPS2 KRT14 RALGDS GFUS ATF5 PPP1R26 REXO4 PAEP RPS5 UBAC1 KDM3A CDH15 NGRN CRTAP SLC25A6

Set: CRCGN015_MCF10A.TP53.M_24H:I12
aroclor 1260 10.65 um perturbation at 24 h in MCF10A.TP53.M (Carcinogenome)
